CPC006 SW620 6H-BRD-A24054354-10.0
Homo sapiens, Enrichr library LINCS L1000 Chem Pert

Set type: genes differentially expressed after treatment with a drug or compound
Resource: https://clue.io/

Up-regulated or higher (95):
AASS ADAM11 ADCY2 ADH5 ADRA2A AKR1B1 AMDHD2 ANKRA2 AP2S1 ARHGAP35 ASRGL1 ATP11A ATP2A3 ATP2B1 ATXN2L BAHCC1 BBS9 BCLAF1 BZW1 C11orf71 C1orf54 C5 CA14 CA4 CACNG4
CACNG5 CARMIL1 CCL25 CCR9 CD44 CDC27 CEP76 CLN8 COIL COL10A1 COPZ2 CPD CRIM1 DDB1 DGCR11 DR1 EDA FAIM FAM149B1 FAM153A FOXC2 GPR107 HDAC6 HNF4G HNRNPAB
HOMER2 HSD17B11 INTS3 JPT2 KRT16 LAP3 LDAH MARS1 MBNL1 MLNR MNAT1 MPZL1 NALF1 NPHP4 NR0B1 NR0B2 PATJ PAX4 PLCE1 POLR1HASP PPCDC PSMA7 PTK2B RBMS1 REG1CP
RUFY2 SH3BP5 SIRT3 SLC27A3 SMYD3 TBC1D1 TLCD3A TSKU UBE2C UBQLN2 UTP14A ZC3H7B ZNF148 ZNF273 ZNF83 ZNF839 ZNF84 ZNRF4 ZZEF1 ZZZ3

Down-regulated or lower (64):
ZNHIT2, CYP1A1, BLOC1S1, ZNHIT6, ARHGAP25, GNAT1, ALDH3B1, AGRN, DUSP4, RETREG2, DNPH1, ZNF783, ADAM3A, OXCT1, MTCL1, PIN1, DPP4, ATXN2, OPLAH, ZNHIT3, TPD52L2, EIF5, TFDP1, FUBP1, ZNF787,
AP3S2, PRKACA, FAM184A, INPP1, ZNF79, DPY19L2P2, DLK2, LRRC15, MRPS16, ABCG1, ETF1, ATP5MG, HESX1, IDH1, AHCYL2, NRSN2, EGFR, HMBS, KNOP1, ASB1, B4GALT1, CACNB1, CLN3, KRT31, RRN3,
C2CD2, FZR1, HMGCR, DNASE2, RUVBL1, NPEPL1, NALF2, BLNK, GM2A, BABAM2, CIB2, TOP2A, DAXX, CD320
